Set: Perindopril (erbumine)_RKO
Species: Homo sapiens
Database: Harmonizome dataset Tahoe Therapeutics Tahoe 100M Perturbation Atlas
Description: Perindopril (erbumine) perturbation in RKO cell line (Tahoe Therapeutics)
Set type: drug perturbation
Association: gene-drug perturbation associations by differential expression of gene following drug perturbation
Measurement: gene expression by RNA-seq

Increased expression (100):
- DLC1 (DLC1 Rho GTPase activating protein)
- SMURF2 (SMAD specific E3 ubiquitin protein ligase 2)
- ZEB1 (zinc finger E-box binding homeobox 1)
- TXNRD1 (thioredoxin reductase 1)
- ASAP1 (ArfGAP with SH3 domain, ankyrin repeat and PH domain 1)
- PTK2 (protein tyrosine kinase 2)
- C2CD2 (C2 calcium dependent domain containing 2)
- STC1 (stanniocalcin 1)
- ELL2 (elongation factor for RNA polymerase II 2)
- VPS13B (vacuolar protein sorting 13 homolog B)
- MAST4 (microtubule associated serine/threonine kinase family member 4)
- ANTXR2 (ANTXR cell adhesion molecule 2)
- ITGB1 (integrin subunit beta 1)
- SERPINE1 (serpin family E member 1)
- NAV3 (neuron navigator 3)
- ZFAND3 (zinc finger AN1-type containing 3)
- UPP1 (uridine phosphorylase 1)
- JMJD1C (jumonji domain containing 1C)
- PRKDC (protein kinase, DNA-activated, catalytic subunit)
- GPHN (gephyrin)
- TCF12 (transcription factor 12)
- IMMP2L (inner mitochondrial membrane peptidase subunit 2)
- UBR5 (ubiquitin protein ligase E3 component n-recognin 5)
- NF1 (neurofibromin 1)
- SETX (senataxin)
- RASA2 (RAS p21 protein activator 2)
- MAPKAP1 (MAPK associated protein 1)
- ANKRD17 (ankyrin repeat domain 17)
- STAT1 (signal transducer and activator of transcription 1)
- ATP13A3 (ATPase 13A3)
- PHC2 (polyhomeotic homolog 2)
- PHLDA1 (pleckstrin homology like domain family A member 1)
- AKAP12 (A-kinase anchoring protein 12)
- CACNA2D1 (calcium voltage-gated channel auxiliary subunit alpha2delta 1)
- TOP1 (DNA topoisomerase I)
- HNRNPU (heterogeneous nuclear ribonucleoprotein U)
- MKI67 (marker of proliferation Ki-67)
- DSCAM (DS cell adhesion molecule)
- CDC42BPA (CDC42 binding protein kinase alpha)
- FEZ2 (fasciculation and elongation protein zeta 2)
- MYCBP2 (MYC binding protein 2)
- ACACA (acetyl-CoA carboxylase alpha)
- PPP2R2A (protein phosphatase 2 regulatory subunit Balpha)
- SRPK2 (SRSF protein kinase 2)
- CAPN2 (calpain 2)
- RABGAP1L (RAB GTPase activating protein 1 like)
- RBM25 (RNA binding motif protein 25)
- FER (FER tyrosine kinase)
- ZFP36L1 (ZFP36 like 1 zinc finger CCCH-type)
- BRAF (B-Raf proto-oncogene, serine/threonine kinase)
- DIAPH3 (diaphanous related formin 3)
- FHL2 (four and a half LIM domains 2)
- TASOR2 (transcription activation suppressor family member 2)
- LAMB3 (laminin subunit beta 3)
- ARHGAP22 (Rho GTPase activating protein 22)
- HSP90AB1 (heat shock protein 90 alpha family class B member 1)
- DST (dystonin)
- SGMS2 (sphingomyelin synthase 2)
- TMEM41B (transmembrane protein 41B)
- USP34 (ubiquitin specific peptidase 34)
- ZNF438 (zinc finger protein 438)
- CD274 (CD274 molecule)
- AHNAK (AHNAK nucleoprotein)
- APP (amyloid beta precursor protein)
- NSMAF (neutral sphingomyelinase activation associated factor)
- ECPAS (Ecm29 proteasome adaptor and scaffold)
- UAP1 (UDP-N-acetylglucosamine pyrophosphorylase 1)
- SPIDR (scaffold protein involved in DNA repair)
- BIRC2 (baculoviral IAP repeat containing 2)
- G0S2 (G0/G1 switch 2)
- VMP1 (vacuole membrane protein 1)
- PSME4 (proteasome activator subunit 4)
- STK4 (serine/threonine kinase 4)
- EEF2 (eukaryotic translation elongation factor 2)
- UBC (ubiquitin C)
- NFKBIZ (NFKB inhibitor zeta)
- WDR43 (WD repeat domain 43)
- RERE (arginine-glutamic acid dipeptide repeats)
- EXOC4 (exocyst complex component 4)
- TM9SF3 (transmembrane 9 superfamily member 3)
- PALM2AKAP2 (PALM2 and AKAP2 fusion)
- TAS2R14 (taste 2 receptor member 14)
- CMSS1 (cms1 ribosomal small subunit homolog)
- ITPR2 (inositol 1,4,5-trisphosphate receptor type 2)
- FAF1 (Fas associated factor 1)
- NSMCE2 (NSE2 SUMO ligase component of SMC5/6 complex)
- TRIM44 (TRIM family member 44)
- IPO7 (importin 7)
- NFAT5 (nuclear factor of activated T cells 5)
- HS2ST1 (heparan sulfate 2-O-sulfotransferase 1)
- DYNC1H1 (dynein cytoplasmic 1 heavy chain 1)
- ABL1 (ABL proto-oncogene 1, non-receptor tyrosine kinase)
- AGO2 (argonaute RISC catalytic component 2)
- ARL6IP1 (ARL6 interacting reticulophagy regulator 1)
- FBXW7 (F-box and WD repeat domain containing 7)
- SIPA1L1 (signal induced proliferation associated 1 like 1)
- ANXA5 (annexin A5)
- RAD21 (RAD21 cohesin complex component)
- HSD17B12 (hydroxysteroid 17-beta dehydrogenase 12)
- ATM (ATM serine/threonine kinase)

Decreased expression (100):
HSP90B1, RPS6, NDRG1, FRMD6, RPS8, MT2A, HSPA5, NABP1, RPL23, ZSWIM6, RPL12, RPLP1, P4HB, RPL37A, RPL35A, ADAMTS6, RPS19, RPLP2, HSP90AA1, FTL, RPL8, RPS2, INTS6, GAPDH, CALR,
MCTP1, ZNF292, RPS20, RPL36, RPL28, RPS29, COPA, RPL34, APLP2, RPL13A, SEMA3A, TMSB10, POLR2A, MMAB, ITPR1, EEF1G, MSH4, RPL27, RPL9, MYRFL, RBPJ, RRBP1, RPL35, TPT1, RAB7A,
CALU, SETD5, ASPH, RPS16, RPS25, PPIB, PTMA, RPS21, TPM4, IRF2BP2, GNAS, EGR1, FN1, SAMD4A, DDR2, RPL31, CALD1, CSTF3, RPS12, RYBP, RPS14, HERC4, RPL38, RPL14, KDM3A,
IFRD1, FNDC3B, DNAJC3, RPS27A, RPL30, NAMPT, TAF1D, PPP1R15A, MROH1, LMAN1, RPS13, LUC7L3, EXT1, SEC62, YBX1, RPS17, FBXO11, ACBD3, S100A9, USP53, EEF1D, RPS3, KCNMB4, GOLGA2, LARS1
